# carbamazepine-952

Organism: Homo sapiens
Source: Harmonizome dataset CMAP Signatures of Differentially Expressed Genes for Small Molecules
Set type: small molecule perturbation
Association: gene-small molecule associations by differential expression of gene following small molecule perturbation
Measurement: gene expression by microarray

Increased expression (98):
- ADM (adrenomedullin)
- AKAP17A (A-kinase anchoring protein 17A)
- ALDH1A3 (aldehyde dehydrogenase 1 family member A3)
- ALOX12P2 (arachidonate 12-lipoxygenase pseudogene 2)
- APOE (apolipoprotein E)
- ATF3 (activating transcription factor 3)
- BTN2A2 (butyrophilin subfamily 2 member A2)
- C5AR2 (complement C5a receptor 2)
- CACYBP (calcyclin binding protein)
- CCN1 (cellular communication network factor 1)
- CDK13 (cyclin dependent kinase 13)
- CES3 (carboxylesterase 3)
- CLCN7 (Cl-/H+ antiporter 7)
- CSRP2 (cysteine and glycine rich protein 2)
- CYP1A1 (cytochrome P450 family 1 subfamily A member 1)
- CYP1B1 (cytochrome P450 family 1 subfamily B member 1)
- DBT (dihydrolipoamide branched chain transacylase E2)
- DDIT3 (DNA damage inducible transcript 3)
- DDIT4 (DNA damage inducible transcript 4)
- DIAPH1 (diaphanous related formin 1)
- DNAJB1 (DnaJ heat shock protein family (Hsp40) member B1)
- DNAJB4 (DnaJ heat shock protein family (Hsp40) member B4)
- DNAJB9 (DnaJ heat shock protein family (Hsp40) member B9)
- DUSP1 (dual specificity phosphatase 1)
- EGR1 (early growth response 1)
- ERN2 (endoplasmic reticulum to nucleus signaling 2)
- FAN1 (FANCD2 and FANCI associated nuclease 1)
- FLRT3 (fibronectin leucine rich transmembrane protein 3)
- FOS (Fos proto-oncogene, AP-1 transcription factor subunit)
- FZD1 (frizzled class receptor 1)
- GEM (GTP binding protein overexpressed in skeletal muscle)
- GGA1 (golgi associated, gamma adaptin ear containing, ARF binding protein 1)
- GIT1 (GIT ArfGAP 1)
- GON4L (gon-4 like)
- GSTM4 (glutathione S-transferase mu 4)
- HBEGF (heparin binding EGF like growth factor)
- HERPUD1 (homocysteine inducible ER protein with ubiquitin like domain 1)
- HIGD2A (HIG1 hypoxia inducible domain family member 2A)
- HMOX1 (heme oxygenase 1)
- HOXC10 (homeobox C10)
- HSPA1L (heat shock protein family A (Hsp70) member 1 like)
- HSPA6 (heat shock protein family A (Hsp70) member 6)
- ID2 (inhibitor of DNA binding 2)
- IER5 (immediate early response 5)
- IQCK (IQ motif containing K)
- ITFG2 (integrin alpha FG-GAP repeat containing 2)
- JUN (Jun proto-oncogene, AP-1 transcription factor subunit)
- KDM5A (lysine demethylase 5A)
- KLHL24 (kelch like family member 24)
- LMF2 (lipase maturation factor 2)
- MAFF (MAF bZIP transcription factor F)
- MAP3K12 (mitogen-activated protein kinase kinase kinase 12)
- MBD1 (methyl-CpG binding domain protein 1)
- MED6 (mediator complex subunit 6)
- MMP19 (matrix metallopeptidase 19)
- MX2 (MX dynamin like GTPase 2)
- MYCNOS (MYCN opposite strand)
- NAIP (NLR family apoptosis inhibitory protein)
- NR4A2 (nuclear receptor subfamily 4 group A member 2)
- PAPOLA (poly(A) polymerase alpha)
- PAX9 (paired box 9)
- PCDH9 (protocadherin 9)
- PER1 (period circadian regulator 1)
- PEX26 (peroxisomal biogenesis factor 26)
- PGAP1 (post-GPI attachment to proteins inositol deacylase 1)
- PLCB3 (phospholipase C beta 3)
- PMS2P2 (PMS1 homolog 2, mismatch repair system component pseudogene 2)
- PPARA (peroxisome proliferator activated receptor alpha)
- PPP1R15A (protein phosphatase 1 regulatory subunit 15A)
- PRSS16 (serine protease 16)
- PTCH1 (patched 1)
- PVT1 (Pvt1 oncogene)
- RAB3A (RAB3A, member RAS oncogene family)
- RBM19 (RNA binding motif protein 19)
- RGS2 (regulator of G protein signaling 2)
- RSPH14 (radial spoke head 14 homolog)
- SGK1 (serum/glucocorticoid regulated kinase 1)
- SLC7A11 (solute carrier family 7 member 11)
- SOX13 (SRY-box transcription factor 13)
- SOX4 (SRY-box transcription factor 4)
- SPTLC2 (serine palmitoyltransferase long chain base subunit 2)
- SRRM2 (serine/arginine repetitive matrix 2)
- STX2 (syntaxin 2)
- SYMPK (symplekin scaffold protein)
- SYNGR1 (synaptogyrin 1)
- TCP11L1 (t-complex 11 like 1)
- THBD (thrombomodulin)
- TNFAIP3 (TNF alpha induced protein 3)
- TNK1 (tyrosine kinase non receptor 1)
- TRAPPC14 (trafficking protein particle complex subunit 14)
- TRIM52 (tripartite motif containing 52)
- TSC22D2 (TSC22 domain family member 2)
- UBOX5 (U-box domain containing 5)
- VIPR1 (vasoactive intestinal peptide receptor 1)
- ZCCHC24 (zinc finger CCHC-type containing 24)
- ZFTRAF1 (zinc finger TRAF-type and ring finger containing 1)
- ZNF606 (zinc finger protein 606)
- ZNF609 (zinc finger protein 609)

Decreased expression (98):
- PARD6B (par-6 family cell polarity regulator beta)
- FAR2 (fatty acyl-CoA reductase 2)
- SCML2 (Scm polycomb group protein like 2)
- MAGEH1 (MAGE family member H1)
- TRMU (tRNA mitochondrial 2-thiouridylase)
- NDST2 (N-deacetylase and N-sulfotransferase 2)
- SSBP3 (single stranded DNA binding protein 3)
- ABCC4 (ATP binding cassette subfamily C member 4 (PEL blood group))
- CBX4 (chromobox 4)
- TTC13 (tetratricopeptide repeat domain 13)
- GNAZ (G protein subunit alpha z)
- ACYP2 (acylphosphatase 2)
- DHRS7B (dehydrogenase/reductase 7B)
- CCNE2 (cyclin E2)
- TNRC6B (trinucleotide repeat containing adaptor 6B)
- UPF3B (UPF3B regulator of nonsense mediated mRNA decay)
- FOXC1 (forkhead box C1)
- MDM4 (MDM4 regulator of p53)
- ANKFY1 (ankyrin repeat and FYVE domain containing 1)
- MCM10 (minichromosome maintenance 10 replication initiation factor)
- CTC1 (CST telomere replication complex component 1)
- MAP3K3 (mitogen-activated protein kinase kinase kinase 3)
- BARD1 (BRCA1 associated RING domain 1)
- SLC16A2 (solute carrier family 16 member 2)
- LCP1 (lymphocyte cytosolic protein 1)
- ITPA (inosine triphosphatase)
- TMEM165 (transmembrane protein 165)
- ZBTB39 (zinc finger and BTB domain containing 39)
- CLUHP3 (CLUH pseudogene 3)
- REPS2 (RALBP1 associated Eps domain containing 2)
- GRWD1 (glutamate rich WD repeat containing 1)
- MAP3K20 (mitogen-activated protein kinase kinase kinase 20)
- SF3A3 (splicing factor 3a subunit 3)
- METTL16 (methyltransferase 16, RNA N6-adenosine)
- EXOC5 (exocyst complex component 5)
- GPALPP1 (GPALPP motifs containing 1)
- ARMC6 (armadillo repeat containing 6)
- HYAL2 (hyaluronidase 2)
- SUV39H1 (SUV39H1 histone lysine methyltransferase)
- ACTR3B (actin related protein 3B)
- EIF2AK2 (eukaryotic translation initiation factor 2 alpha kinase 2)
- EIF5A2 (eukaryotic translation initiation factor 5A2)
- LIN7A (lin-7 cell polarity scaffold A)
- FMO4 (flavin containing dimethylaniline monoxygenase 4)
- QPRT (quinolinate phosphoribosyltransferase)
- RAMP1 (receptor activity modifying protein 1)
- INCENP (inner centromere protein)
- NPY1R (neuropeptide Y receptor Y1)
- PRKRIP1 (PRKR interacting protein 1)
- ZNF639 (zinc finger protein 639)
- HOMER1 (homer scaffold protein 1)
- RAPGEFL1 (Rap guanine nucleotide exchange factor like 1)
- SAMHD1 (SAM and HD domain containing deoxynucleoside triphosphate triphosphohydrolase 1)
- ZNF573 (zinc finger protein 573)
- IRF2 (interferon regulatory factor 2)
- PCOLCE2 (procollagen C-endopeptidase enhancer 2)
- DRC8 (dynein regulatory complex subunit 8)
- SECISBP2 (SECIS binding protein 2)
- CLK4 (CDC like kinase 4)
- HECTD4 (HECT domain E3 ubiquitin protein ligase 4)
- ALDH1B1 (aldehyde dehydrogenase 1 family member B1)
- KLF3 (KLF transcription factor 3)
- TMOD3 (tropomodulin 3)
- ACTR8 (actin related protein 8)
- YIPF3 (Yip1 domain family member 3)
- ULBP2 (UL16 binding protein 2)
- CEBPA (CCAAT enhancer binding protein alpha)
- PCDHB3 (protocadherin beta 3)
- CENPC (centromere protein C)
- SPIN1 (spindlin 1)
- ARID3A (AT-rich interaction domain 3A)
- FPGS (folylpolyglutamate synthase)
- TBL1XR1 (TBL1X/Y related 1)
- GLMN (glomulin)
- EGR3 (early growth response 3)
- DESI1 (desumoylating isopeptidase 1)
- REST (RE1 silencing transcription factor)
- DNAL4 (dynein axonemal light chain 4)
- MECR (mitochondrial trans-2-enoyl-CoA reductase)
- ZFTA (zinc finger translocation associated)
- NMU (neuromedin U)
- ECHDC2 (enoyl-CoA hydratase domain containing 2)
- GTF2I (general transcription factor IIi)
- OLFML3 (olfactomedin like 3)
- SPANXC (SPANX family member C)
- MTA2 (metastasis associated 1 family member 2)
- ZNF248 (zinc finger protein 248)
- FBXL4 (F-box and leucine rich repeat protein 4)
- PLPP2 (phospholipid phosphatase 2)
- SLC25A40 (solute carrier family 25 member 40)
- ING3 (inhibitor of growth family member 3)
- MNS1 (meiosis specific nuclear structural 1)
- FNTB (farnesyltransferase, CAAX box, subunit beta)
- MTMR6 (myotubularin related protein 6)
- ZNF675 (zinc finger protein 675)
- TANC2 (tetratricopeptide repeat, ankyrin repeat and coiled-coil containing 2)
- MBOAT2 (membrane bound glycerophospholipid O-acyltransferase 2)
- TULP4 (TUB like protein 4)
